Organism: Homo sapiens
Source: Harmonizome dataset Tahoe Therapeutics Tahoe 100M Perturbation Atlas
Set type: drug perturbation
Association: gene-drug perturbation associations by differential expression of gene following drug perturbation
Measurement: gene expression by RNA-seq

Increased expression (100):
TRIO, OGA, KCNMA1, FRMD4A, GBE1, FLOT1, P4HA1, ZNF292, RPS6, RPS12, MXI1, DCBLD2, HDAC9, RBPJ, UBA6, TPT1, CDK19, PRELID2, ATP13A3, AKAP12, UGCG, WDFY1, RB1CC1, BIRC3, NAV2,
RBMS3, PDE10A, LRRFIP1, GPC6, PTBP3, SLC41A2, AMPD3, TRPM7, TENT5A, PNISR, SPTBN1, SERPINE1, WTAP, RPS6KA3, NAP1L1, RPS8, MAGI2, ERBIN, NPEPPS, NT5C2, HELZ, FHIP1A, RICTOR, CBFA2T2, YEATS2,
RPS2, FMNL2, CNNM2, LCORL, STAG2, ANKRD12, IL6ST, JMJD1C, MYOF, SBF2, RBFOX1, NGLY1, IGFBP7, NCKAP1, ARFGEF3, PAG1, ANKRD1, KLF6, NEDD4L, ARL4C, GOLGA4, SNX9, RPL37A, FNIP1, RAB6A,
ARRDC3, PRKRIP1, RPS17, SMYD3, IRAK2, ZNF638, IMMP2L, GPBP1, RPL26, ABCA5, SLC39A11, PGK1, MARCKS, MKI67, COL8A1, ARHGEF3, CTSB, KIF13A, TPD52, PPP4R4, KTN1, UBR2, AFF3, SYNJ2, IGF2BP2

Decreased expression (100):
FTH1, SOD2, FN1, LDHA, EXT1, EGR1, GLIS3, GAPDH, BICC1, VEGFA, SCD, TMSB10, CD44, HSPA5, COL6A3, MYH9, NAMPT, LOC112694756, IGFBP3, TAPBP, ZSWIM6, HSP90B1, EEF1G, FTL, P4HB,
NHS, HLA-A, YBX1, PCBP2, VCL, CALR, CTSD, CANX, TNS3, HDLBP, ZFP36L1, EPAS1, SMAD3, POLR2A, UBC, VMP1, PHLDB2, NFKBIZ, ARF4, APP, AHNAK, TIMP2, RAB7A, CITED2, ZBTB38,
NABP1, PPARD, PHLDA1, HLA-E, BRD2, HMGA2, FLNA, ABL2, VIM, ITGB1, SRRM2, KYNU, GOLGB1, PKM, SDC4, SMAD2, DDX5, MAP1B, TMEM263, PTPRK, NONO, LGALS3BP, SETX, ENO2, JUN,
HSP90AB1, MICAL2, PTMA, PABPC1, ZMIZ1, TOP1, RNF213, CCNL1, HLA-C, NCOA7, TAX1BP1, BSG, INTS6, CDK17, ATP2B1, TSC22D2, MORF4L2, IL6, WBP2, IRF2BP2, CD55, FAM20C, CALU, SYAP1, COL6A1

Gene list: Cytarabine_SNU-423
Cytarabine perturbation in SNU-423 cell line (Tahoe Therapeutics)
